Organism: Homo sapiens
Source: Enrichr library LINCS L1000 Chem Pert
Set type: genes differentially expressed after treatment with a drug or compound
Resource: https://clue.io/

Up-regulated or higher (68):
CENPE, NPTX2, PTGS2, CXCL8, FOS, TNFAIP6, NAMPT, PENK, NR1H2, COL1A1, TPSAB1, VCAM1, KIF20A, POSTN, FKBP14, CLNS1A, COCH, NTS, MGP, HMMR, CXCL5, SPARC, SOD2, THAP12, CXCL1,
ZBTB18, NFKBIA, DCLK1, HP, HMGCR, STC1, UCP2, RELB, PDZK1IP1, RBKS, IGFBP7, VCAN, CXCL3, PAK1, TNFAIP2, TOP2A, GHR, MELK, TNNT1, SORL1, MGAM, RUBCNL, AURKA, RGS5, RBM47,
MARCKS, KCNJ15, THY1, DIAPH2, EDNRB, COL3A1, CCL20, TPSB2, QPCT, NRGN, CNOT4, CSGALNACT1, SERPINA1, VIM, ADD3, PLK1, CA12, CD1D

Down-regulated or lower (58):
ALDH1A1, AMOTL2, ANGPT1, APOD, ASAP2, ASPH, ATP9A, BST2, CAVIN1, CCND2, CD164, CDKN1C, CKB, COL8A2, CRIM1, CYP1A1, DEFB1, DHRS2, DPP4, EFS, ENPP1, FABP4, FILIP1L, FZD7, HOXC6,
HPGD, HSD11B1, IFI27, IGFBP2, ISG15, ITM2A, LIMA1, MAMLD1, MATN2, MEIS1, MMP11, MMP12, NR2F1, PALMD, PEG10, PEG3, PEX11A, PHACTR2, PIK3C2B, PLCXD1, PMP22, PPL, PPP1R12B, PRNP, PTPN13,
RPS6KA2, SCARB2, SGCE, SLCO4A1, ST18, STX7, TNFSF10, TRIB2

Gene set: LJP005 MCF7 3H-PF-477736-10
